# Cell-essential genes in SNU-449

Organism: Homo sapiens
Source: BioGRID ORCS
Library: Avana (CRISPRn, knockout, Cas9)
Format: Pool, negative selection
Genes scored: 17670
Analysis: CERES
Hit criterion: Score.2 (FDR) < 0.05
Study: Meyers RM (2017), PMID 29083409

To identify gene hits at an FDR < 0.05, ORCS estimated FDRs for the CERES Avana dataset using customized gold-standard positive and negative sets of genes. The custom positive set included genes essential in at least 90% of cell lines in both the CERES Avana dataset (PMID:29083409) and the 10 lines included in Bertomeu et al. (PMID:29038160). The custom negative set included genes essential in zero cell lines from one of the two datasets and in <=10% of the other dataset.

Hits (1935):
CCT3 PRELID1 EEF2 PSMD7 RAN TBC1D3C SARS1 SNRPD1 SF3A1 WEE1 PSMB3 SRSF3 ALG11 PSMA1 RPL4 DBR1 POLR1C CHAF1B KPNB1 RPL37 CDCA8 POLR2L LTO1 PSMA6 SNRPF
RPL10A EIF2S1 YARS1 ZMAT2 CDC45 SNRPD2 VCP RPL23 ETF1 PRPF19 ANKLE2 CDC123 RPS29 CDC23 MCM7 PAFAH1B1 DYNLRB1 TXNL4A DHX37 PDRG1 AARS1 DDB1 PSMA3 GINS2 RPS11
PHF5A POLR2B RABGGTA TRAPPC1 XRCC6 SMU1 PCNA COPB1 CHMP2A CHMP6 NIP7 CDC16 COG3 VPS25 SNRNP25 POLR3A PSMB5 SNRNP200 MASTL BUB3 RPS20 XAB2 PLK1 POLR3K ESPL1
HNRNPK EIF3I UBE2N NARS1 RPL12 TOP2A RUVBL1 RBM22 WDR82 NUP93 RPL18 ATP6V1B2 ECT2 FARSB DPAGT1 LSM2 PSMD3 RPL9 SNRPA1 SF3B4 NUDT21 LRR1 POLR1A RPL24 HARS1
PSMD14 ARCN1 RNGTT POLR3H ALG2 UTP15 MTOR PRMT1 TRNT1 CHEK1 CPSF1 RPL8 SNRPG NCBP2 HSPA9 SFPQ RPA1 DTL ELP5 WDR43 PRC1 COPA GTF3A SF3B5 POLR2E
YJU2 SOD1 SF1 DDX41 SEC13 TARS1 RPAIN ERH PRPF31 TRMT112 SNAPC1 RPL14 RABGGTB INTS11 SRSF2 DHDDS COPG1 AURKB COPB2 ATP6V1F HAUS1 NUF2 HYOU1 PSMA5 MCM2
PWP2 RCC1 COPE RPS6 PSMB6 DDX49 ATP2A2 LYRM4 KARS1 PSMA2 MED11 SUPT6H SPC24 EIF3CL POLD3 THAP1 ZPR1 NCAPG POLR2J CDK7 GUK1 CDC27 TIMELESS RSL24D1 POLR2A
RPA3 BUD23 EIF4A1 RAD21 ANAPC2 CCNA2 POLR2I RPL11 CTCF ATP6V0C PMPCA RPL5 LONP1 UPF1 RPS9 PUF60 RACK1 EXOSC6 UBTF DHX8 MAK16 METTL16 PSMB4 RPS24 SNRPC
BIRC5 CIAO3 RRM2 U2AF1 PSMB2 RPS3 SAP30BP SRSF11 CFAP298 FAU DDX10 RPL7A ALDOA THOC7 CLTC NIFK URB1 RACGAP1 GPN2 CLNS1A SBDS SLC39A7 TRAPPC4 NFS1 TUBB
RPL32 EIF5 PSMC2 GINS1 NELFB GPN1 PSMA4 BUD31 SMC3 PRIM1 KIF23 SRBD1 FBL GTF2B RPL27 XPO1 YKT6 SBNO1 DNAJC17 RPLP2 RPS19 EIF3A BUB1B NACA ACTL6A
QARS1 RPP21 CARS1 KIF11 MARS1 CAPZB MED4 POLE2 POLR2D DAD1 RPS16 CWC22 U2AF2 EIF1AD COPS6 TCP1 ARL2 NEDD8 MMS22L PABPN1 PRPF38B ATP6V1A RPAP1 TUBGCP2 RPLP0
TSR1 SNRPD3 NDC80 ARIH1 COPZ1 TBC1D3H INTS6 PFDN2 CCT4 SSRP1 CKAP5 CRNKL1 SUPT5H SNRPB MYC KAT8 WBP11 NHLRC2 RRM1 HNRNPC CSTF3 NOP58 MED8 SNAPC2 DDX47
PRPF8 TRAPPC3 BYSL EIF3M SLC7A6OS POP5 RUVBL2 POLR2C TAF6 UTP4 XRN2 PPWD1 DUT SNRPE SNRNP27 SPC25 TINF2 INTS5 PSMC3 WDR12 IARS1 RPN1 PSMG4 DYNC1H1 ANAPC11
RPL3 MED30 RPL7 ACTR2 SRP14 CPSF2 EIF3E RBBP5 PCF11 RNPC3 PRPF6 GNL2 SSU72 PPP1R7 DDX56 CDK1 EXOSC8 CDC7 POLR3B MCM5 POLR2G SNAPC3 CPSF4 SMG1 MVK
PSMA7 FERMT2 CSNK2B ISCU NEDD1 RRP12 WDR77 SMC2 SNRNP70 CHMP5 TOP3A LSM8 GINS3 NOL10 CLP1 RPS28 WDR74 YRDC RPL26 CDC20 SPOUT1 KTI12 BORA SS18L2 LUC7L3
CSE1L UTP20 RPS15 INTS3 DDX55 OSGEP MTBP PSMD6 UBE2I PMF1 WARS1 ATP6V0B RFC2 NUS1 TIMM10 WDHD1 LSM3 PMPCB FCF1 ELL IK SF3A2 AURKA CENATAC RPS12
HAUS5 CIAO1 CDT1 INCENP GSPT1 MED22 SRP54 POLE RPS8 RPS13 EEF1G GEMIN5 POLR1B CCT2 CENPW DONSON EIF2B1 GGPS1 RPS27A RPS18 TMA16 RNMT IMP4 WDR75 PCBP2
NOL9 ACTR1A PDCD2 NOP10 SYS1 EIF2B2 RBM25 PREB PPP2R1A PSMD4 TUBG1 RIOK1 NAA15 CDCA5 SNF8 GTF2E1 RSL1D1 KRI1 UBL5 RPP40 SF3B2 SAE1 VARS1 RPL18A CNOT3
RFC3 RAE1 SNW1 CHAF1A COPS3 WDR5 NSA2 GAPDH LSM7 TTI1 SLU7 NUP133 TXN TSG101 TRAPPC11 PPP1R2 RPS15A PHB1 CDC6 PES1 USP36 SACM1L ELOB NOC3L SPCS3
SRSF1 PRPF38A AIRIM PFN1 PSMC6 NOP9 BRD4 GTPBP4 SKA3 POLA2 ABCE1 HNF1B SDE2 ELP6 ILF3 PPP1R8 TTK HSPA5 EEF1A1 CCT5 YARS2 FMC1-LUC7L2 HINFP KANSL3 BRF2
NOC4L MCM3AP SF3B3 SEC61A1 THOC1 EXOSC10 ELP3 SART3 USPL1 PPIL4 CRCP ACTB TICRR INTS9 TANGO6 FIP1L1 POLR3F RPL31 MED18 WDR55 TRAPPC8 RBM8A CHERP RPA2 RPL23A
CUL1 RPL38 INTS4 DCTN5 SGO1 EIF4A3 NMD3 RPS7 SEH1L BRIX1 PYROXD1 TTC27 AFG2B ZNHIT2 ANAPC1 PSMD13 SMG6 DHX15 CSTF1 NOP2 HMGCS1 TRRAP PFDN6 AKIRIN2 MTREX
PTK2 GINS4 SCFD1 COPS5 SRP72 RPS3A PDAP1 CHD4 ATP1A1 GRB2 TBCB HNRNPU CIAO2B RPS14 PSMD11 RBM39 RPS23 TMED7 DDX54 TLN1 SNAPC5 TSEN54 ARPC4 TOMM22 CTDP1
SART1 RAD51 POLD1 CHCHD4 PELO RPL13 RPS25 MAD2L2 HAUS6 CDK9 PELP1 RPS17 CPSF3 EIF3D PPP1R10 CCND1 CDC5L FNTB MRPL21 ORC6 RPL19 EP400 ANAPC5 NCBP1 ZMAT5
TMEM258 CCT6A DDOST PAM16 RPL17 EFL1 EIF3G PRMT5 PPA1 PPP1R15B PRPF4 NDUFAB1 MED17 HDAC3 USP5 SRSF7 RFC5 MAD2L1 NSF RTCB RPL15 NAA50 RPL36 GPN3 AFG3L2
URI1 TOMM40 NCAPG2 TRIAP1 MFAP1 NCAPD2 H2BC11 PSMC5 WDR3 TUBGCP3 H3C15 NOP16 NUTF2 BRF1 CDC42 DNAAF10 ISY1 SPDL1 HEATR1 FOXD4 CENPH MPHOSPH10 RMP64 TMED2 WDR18
PCBP1 COPS4 GARS1 PAXBP1 RPL37A CHMP4B HSPE1 SEM1 DYNC1I2 THOC3 RBMXL1 FBXO5 CENPN NRDE2 TPT1 TBCA TUT1 ATP6V1G1 CDIPT GGTLC2 POLR2F PI4KA TAMM41 SRSF10 MRTO4
ROMO1 ESF1 SMG5 EIF6 GNB1L PSMD1 GOSR2 CACTIN MIS18A CNOT1 PLRG1 PHAX COPS8 POLR3E KAT5 SNRNP35 NAT10 PCID2 U2SURP PPAN CCDC86 MAGOH SMN2 SEC61G SASS6
ALG1 PPP4C CCNB1 PAK1IP1 UTP3 RGPD6 CTU2 ALG14 NXF1 TPX2 DCTN4 BANF1 NVL RRS1 IPO7 NOP56 RPLP1 TTC1 EIF5A ELMO2 ARMC7 TRAIP UBAP1 PIK3C3 RBM19
EXOSC5 TUBGCP4 ZC3H8 PSMD2 PTPN23 CHORDC1 RPP14 DHX33 DCTN6 GRPEL1 DDX23 RAC1 CHMP3 MDN1 ITGAV UBE2M RBM28 AQR GBF1 CENPK TBL3 NOB1 VPS28 GET3 KRR1
IARS2 NCAPD3 RFT1 TAF7 EPRS1 TTI2 RPAP3 BANP PSMC1 DPH3 MED7 VPS51 SRFBP1 CDC37 TSEN2 GTF2A2 ANAPC4 ZBTB11 PDS5A SMC4 MED6 TONSL EIF3B RPTOR TBCD
NUP85 PABPC1 UNC50 NDOR1 UFD1 CINP CCNH PDCD11 POLD2 RPL35 C19orf53 NCAPH2 EIF2B5 DNAJA3 NPAT EIF2B3 IPO11 NOP14 MED28 TBCC ATP6V1E1 MEPCE PSMB7 CMTR1 EMC3
SYMPK CIAPIN1 WDR7 LSM4 NPLOC4 HSPD1 NDE1 SUGP1 KIF20A MAT2A POLR3C SAP18 TIPIN GPS1 NUP205 SUPT16H PHB2 COG4 UBA2 RANGAP1 LETM1 ARPC3 PSMC4 GTF3C1 AQP7
INTS1 ELP2 DDX51 RPL6 NUP107 SRPRA PPP1CA UBR4 E4F1 DMAP1 THAP11 XRCC5 ICE2 CTR9 NCKAP1 NUP98 URM1 HMGB1 TFIP11 ZNF830 CCDC174 PPP6C SNUPN TIMM44 AHCYL1
MIS18BP1 EEF2KMT ARFRP1 KIF18A MMS19 CCT8 DARS1 MLST8 NUP88 SUPV3L1 RPL27A DDX11 VIRMA PGS1 SENP6 RIOK2 COPS2 TNPO3 EIF1 DDX18 PLK4 RBBP8 METAP2 RRP15 NRBP1
ZNF492 STX18 BOP1 EBNA1BP2 WDR24 SPCS2 SETD1A PRPF3 VHL EXOSC7 RBBP4 METTL3 RTTN CFLAR SYF2 LARS1 UFM1 ACTR10 DDX42 NOL8 WDR70 NAPA BCAR1 HNRNPL NOL6
NUP43 TOPBP1 PKM DCTN3 LSM6 CEBPZ LSM5 ACTR3 DCTN2 REV3L SON DCLRE1B PRPF40A ELP1 KRABD5 PRKRA EIF2B4 POLR2H MRGBP LIN52 UTP18 NLE1 TRAPPC5 NRF1 SDAD1
NFYC CDK2 INTS7 NOTCH2NLA ANKRD20A2P SFSWAP MIS12 SMARCB1 TUBGCP5 RARS1 NUP54 DDX24 GTF2F2 JAZF1 GET1 TAF1C SF3B1 VPS13D NDUFS5 SRRM1 MED26 RRN3 NUP153 ATR IFITM2
IMP3 AHCTF1 MZT1 ORC1 GTF2A1 GTF2E2 SARS2 SNRNP40 SRRT GTF2H4 EEF1B2 RPP30 HAUS4 WTAP COX17 SEC16A RBM17 DDX27 EXOSC4 SKP1 SF3A3 ARHGEF7 ELAC2 EXOC1 DSN1
UTP11 EXOSC2 CDC73 RPS27 OIP5 ST20-MTHFS ACTR6 MRPL39 NAF1 GMPPB UPF2 RPAP2 MRPS21 ECD SRCAP BMS1 DOHH CCDC59 AFG2A TUBA1C RPS2 HNRNPM HYPK MTPAP PPIE
TAF5 RBM42 PNPT1 KNL1 RNF4 ANAPC15 NELFA GEMIN6 PLA2G10 POLR1F NBAS RBM48 ANAPC10 CDAN1 DIS3 SUMO2 RAB10 OR4F4 TARDBP SKIC8 SNU13 ICE1 IPO13 NFYB SEC63
STRIP1 MRPL34 SRP68 PPIL2 POLR2K DDX20 MRPL49 NPM1 SLC25A10 TICAM2 SRP19 MRPL4 HAUS3 EIF4G1 TRA2B EFTUD2 LSG1 ABCF1 EIF4E KIF14 LENG8 RTRAF NFRKB PFDN1 RNF25
PSMG3 RRP7A LTV1 GRWD1 NUP62 PNN DDX6 ZBTB17 PAF1 CRKL TACC3 RPL34 TERF2 MRPL33 SHQ1 NOC2L TUBGCP6 RPS19BP1 MRPL10 NDUFAF8 POLR1E UBA3 PNO1 GTF2H1 AATF
NDUFA11 USP8 NOPCHAP1 RMI1 SPTSSA MCM3 MED9 SLC2A1 DNAJC8 SPTLC2 HAUS8 BDP1 RBBP6 NUBP1 RNF8 RTF2 MNAT1 PYM1 PPP4R2 ELOC INTS14 RBAK-RBAKDN CEP192 NAE1 ZCCHC9
WWTR1 EXOSC3 LCE1C SNIP1 PSMB1 ITGB5 BCLAF1 SUGT1 DR1 CHMP7 ZNF559 MCM4 MARS2 MOCS3 PPP1CB TSPYL5 ILF2 BNIP1 MRPS11 BRK1 SRPRB SRSF6 UBE2L3 USP39 RPL7L1
NUDC STRN3 VPS35 SNAPC4 SF3B6 MRPL14 HJURP SEC61B ZC3H18 INS ZNF407 PGAM1 ATP6V1C1 DBF4 HLA-C STX5 DYNLL1 DTYMK PPP2CA SLC35B1 YBX1 THOC5 ZFP36L1 TAF8 URB2
MVD GTF2F1 MCRS1 CWF19L2 ESS2 CENPT METTL14 VMP1 MSTO1 ABT1 CCNK MRPL57 RPL28 OSTC DHPS CPSF6 COP1 PDCL CHCHD1 ALG1L1P ZFP69B ARGLU1 BRAT1 RPN2 RPL41
YAE1 FAF2 EAF1 NOM1 EWSR1 CENPE TFB2M TAF10 TP53RK DHX36 NKAPD1 ATP5F1B NUP155 NHP2 DNM2 ZNF207 DENR MIOS WDR73 CNIH4 RAD17 INTS13 CDC25B TIMM9 GAR1
POLR3D POP1 YEATS4 DDX59 TMSB10 NUMA1 COG6 CIT PWP1 EIF4B GFER RIC8A FAM86B1 MRPL12 CDC40 ANAPC13 ADRM1 GTF2H3 VMA12 XRCC3 GEMIN4 VPS29 SRRM2 DET1 BCAS2
GNL3 NAA25 CDK11A REXO2 PFDN5 MRPL43 SPRTN WNK1 MCMBP PPRC1 HGS NOL11 ILK HNRNPH1 PPP1R12A BCL2L1 PPIL1 TOE1 NOL12 SLC39A10 NDUFS1 SMNDC1 RRP1 DDX46 POT1
JMJD6 TUBB8 PI4KB MCM6 PSMD12 SRP9 CRLS1 ATP6V1D NSMCE3 TMEM127 NSMCE2 PPP1CC PARD6B NR2C2AP MRPL38 CUL2 THG1L AARS2 ATP5F1E LRPPRC TPRKB MEN1 MRPL9 EIF3H HMGN2
RANBP2 LRRC37B PRDM10 EXOC3 ZNF816-ZNF321P COG2 STUB1 MYBBP1A CDC26 LSM11 CERT1 CMPK1 FARSA KRTAP5-7 PKMYT1 CEP131 UBE2D3 GEMIN7 C9orf78 PTCD3 FASTKD5 UNC45A RAD51C GSTT2B PPP1R11
RNPS1 RPE LAMTOR3 EARS2 CEP43 SETD2 XPO5 UBA5 UBE3D EEFSEC ZNF468 RTF1 DDX1 ACIN1 RBM14 ATF4 KANSL2 YEATS2 PGD RNF40 PNKP IFITM3 MED27 ZNHIT6 SUPT4H1
RPF2 GMNN TFDP1 TAF2 WDR1 NUDT4 CWC25 MFN2 INTS15 H2BC13 ZNG1B HARS2 H2BC6 TSEN34 WDR25 EGLN2 PPIA RPL30 AGAP5 HMGCR POLRMT TFRC EIF3F DHX16 MRPL54
KRTAP4-2 GJA3 MRPS23 GTF3C6 NDUFA6 TARS2 AK6 EMC1 COX7C GTF3C5 TSLIG3B PPARGC1B KIN CENPA UTP23 TRMT5 ANKRD49 RIC1 GLE1 ZNF273 RPL36AL TEN1 NUP214 METAP1 HSP90B1
HSPE1-MOB4 RINT1 SEPHS2 TSFM CCT7 GTF2H2C DDX5 MED29 MRPS22 RCL1 RPS10 C19orf25 ACSL3 ACTR8 PARVA CPD OST4 UFL1 MRPL27 KATNB1 AAMP BRCA2 ANKRD36 TTF2 KDSR
TEX10 SUDS3 UQCRC2 YJU2B TAF1B NUP58 ATP6V1H AGAP6 RUMY2 VEZT MRPL18 DHX9 ARGFX BUB1 IPO9 CSK MRPL35 NOP53 NOL7 VPS41 RAC3 ZNF382 OTOP1 FLII MGAT1
PTCD1 MRPL16 ALYREF USP7 TXNL4B NUP160 MRPS6 CTC1 CMIP NCAPH UBQLN4 ZNG1C ZNHIT3 ATP5F1D MTRNR2L8 UBC GALP EXOC7 UBA52 GOLGA8N PTPN11 LAMTOR2 ATP5F1A HSF1 STIL
LIAS UQCRH SLC25A3 ING3 MST1 H2BC14 FAM25G MRPL28 PTPA RPS5 ATP5MF EXOSC1 PDCD6IP LINC03124 COG7 SMARCA5 MRPS16 INO80 DPH6 PRELID3B PDE4DIP NPIPA1 RPS21 OR4C6 TSC22D2
POP4 RAB18 SPDYE2 PKN2 CDK12 DDX19B LPA DDX19A KLC2 TEDC2 RAD9A DICER1 NPTX1 RSU1 RAD51D MYBL2 METTL1 POU5F1B ABHD11 ARID1B GOLGA6L1 NELFCD MRPS24 COA5 OSBP
PPIH POMP SDHD OGFOD1 UCHL5 TELO2 RFC4 MRPL13 PPY DNAJC9 CCP110 ATRIP ZNF254 ZNF335 POP7 SLC25A26 TRPM7 SUCO SLC4A7 BTF3 RAB6A NSMCE1 STRN HMGA1 EXOC2
USP37 SKP2 MRPS12 RPSA NUBP2 MRE11 NFATC2IP STRAP CCAR1 SLX1A VPS54 RNASEH2A SPDYE1 PAPOLA EXOC8 CEP152 PTTG1 ARID3A NSRP1 EXOC5 FDX1 OR7A17 PDCD6 TBC1D16 SSBP1
NPEPPS CSNK1A1 ANLN NDUFB4 WDR46 ZMYND8 NXT1 ATXN10 EMC7 POLR1H SOX15 RICTOR PTMA XRCC2 ERCC2 ADAT2 EIF4E2 ELOA3BP GTF3C2 HS6ST1 MAPKAP1 SCYL1 ZFC3H1 GLRX5 TIMM13
BRD8 ZNG1E TEDC1 RSRC2 STON1-GTF2A1L CTNNBL1 TOP1 MRPS27 MAX SNAP23 729574 TNNT2 TTC4 PRRC2A TIMM29 LAMTOR4 UBIAD1 RHOA FAM32A MZF1 H3-5 SPTLC1 TUBA1A MRPL45 OR5K2
GPX4 OPA1 COX15 SGCE FAM133B COXFA4 MRPL53 SURF6 YY1 ZCRB1 SIN3A LAMTOR1 CYC1 KRTAP9-4 MYO1H EP300 RRP36 PARS2 MRPS35 EDC4 MGA MRPL32 EXOSC9 H3C13 NBPF3
TUSC3 OR2T3 INTS8 RPF1 NUDCD3 NAGLU NDUFB8 TNPO1 UTP25 CNOT9 YTHDC1 VPS18 GOLGA6A OR2T5 DCTN1 SOD2 EIF3L TBC1D3B LCN10 MRPL51 ASF1B DHFR PDCD7 ZNF317 H3-3B
GLRX3 ZC3H13 CPNE7 MAP2K7 EPOP ORC3 EIF2S2 TUBD1 PIK3R4 POTEG ITGB7 ZNF676 NUCLEOLIN TRIP4 COG1 CERCAM MRPS14 ABHD17A VMA22 CLPS TBP PCED1B COX5B FEN1 CYCS
HBS1L NAA20 CSF2 PRORP RRP9 SRF TAPT1 COX5A OR4A47 ZNF253 PPP6R3 EIF4G2 ISG20L2 OR1D2 NDUFB7 ERCC3 ERAL1 RNF168 DMRTA2 RAPGEF1 ZNF284 GOLGA8K COASY AP2S1 DPPA5
SNRNP48 DNAJA1 PPP2R3C FOXM1 RAB4A ZBTB35 ATL2 NDUFA8 AHCY ZDHHC17 MRPL55 RTEL1 MED20 DIMT1 NDUFB3 PSMG1 ATP5ME ATP5MC1 ATP5F1C SP2 MRPL22 CA5A CTDNEP1 TEAD3 TPR
BBS1 RNF20 REV1 SLC4A5 RPL17-C18orf32 KDM8 TAF1A PTBP1 COG5 WDR26 C1D OR2T33 RARS2 CLSPN WDR33 KIF2C STIMATE-MUSTN1 ZNF622 ARF3 TUFM UBE2Z MTRNR2L3 PPM1E TMX2 CPAMD8
TPI1 UBE2C CUL3 ADAT3 DNMT1 PCDHA4 MIDN RPL29 ANKRD11 TIMCC CRIPTO EMC4 CPAP NOMO3 KRT8 PXN TSLIG1 ASPM BAP1 SGF29 SDHAF1 ZBTB7A YPEL5 TMED8 FOXC2
GNB1 MXRA7 NDUFS7 TRIP6 PRAMEF6 UBXN4 SSBP3 DNTTIP2 SLC7A8 MT2A NDUFS2 TUSC2 HSPA8 DDX52 ZRANB2 EPC2 THAP12 PC RBX1 FIBP KANSL1 LIPM CHMP1A PTAR1 BRCA1
CSNK2A3 H2AC4 KXD1 NGDN TOMM20 TEAD4 OVCA2 RNH1 UBE2J2 ZW10 ERVW-1 COA7 SLMAP NDUFAF3 SAMM50 MED10 CASZ1 BAK1 VPS33A COQ7 FOXD4L6 CLUH ISCA2 RPP38 SLC1A5
RHEB WDR83OS DIAPH3 LST1 CCDC137 STRN4 C8orf33 LIMS1 PSTK ANKRD17 UQCRB GABPA PEF1 TBCE ADSL USF2 PDPK1 EAF2 UQCRFS1 PIK3CA TUBA1B ODR4 CACNB3 DLG5 MRPL36
NAPG HNRNPR NDUFA2 BCCIP OR6C6 MTERF4 TMEM167A ENO1 TMEM165 PDE12 MARK2 CTBP2 TUBB1 ARMC6 PIK3R2 MRPS18B EPSTI1 PPME1 CADM4 MRPL19 POLQ PAK2 MTRNR2L1 ACACA FNTA
COX18 ZSCAN20 WDR59 ALG8 WDR88 CAPN9 LENG1 FRG2 RPL10L PRP4K TUBE1 DPH1 CRK E2F6 VPS36 CEP68 RPL35A SINHCAF BUD13 COMMD8 PSMD8 ZDHHC7 MRPS9 BEND3 EXOC4
GANAB TRIM49C WSCD2 MICOS10 NOLC1 OGDH NDUFA10 CENPP SMC6 VPS72 NCOA5 SLC7A5 YPEL1 ASS1 UBA6 KCMF1 ZWINT NDUFV1 SDHAF2 MSL1 CCDC93 HEMK2 NCOA4 FBLIM1 NTF4
NDUFB10 ZNF593 CCNL1 PPP1R14B PALB2 AP2M1 UVRAG CENPL MYCBP SMC5

Cells: SNU-449 (Hepatoma Cell Line)
Setup: Timecourse, 21 Days
Phenotype: cell proliferation
